Organism: Homo sapiens
Source: Enrichr library LINCS L1000 Chem Pert
Set type: genes differentially expressed after treatment with a drug or compound
Resource: https://clue.io/

Up-regulated or higher (28):
APBA1, EPHB2, PLS1, CD58, ZNF586, CAPN1, EHD1, ARID1A, CORO1A, CLN8, ZNF813, ABHD2, CTBP2, TSPAN3, ME2, CREBBP, RAE1, CASC3, IFNA2, AJAP1, ASB4, SRC, DR1, CDC42EP1, CDK13,
SPINK2, KPNA1, CASP1

Down-regulated or lower (38):
AAGAB ACSF2 ADIPOR2 AGL API5 ARHGAP28 CD84 CDH4 CEND1 CHRNG CLINT1 CMAS CTDP1 CUL9 DCAF6 DDX27 EPHA3 GABPB1 HMOX1 HUS1 IGHM IL12A IMPDH1 IRF5 ITM2B
KALRN KIF18B KRT4 MFNG NPC1 PPP1CA PSMB1 RNH1 RTN3 SMYD3 TBC1D1 TRPM3 WASHC3

Gene set: CPC015 A549 24H-testosterone-10.0
